# GPR125 knockdown 96h A549

Organism: Homo sapiens
Source: Enrichr library L1000 Kinase and GPCR Perturbations
Set type: genes differentially expressed after knockdown, knockout, mutation or overexpression of the named gene
Resource: https://clue.io/

Up-regulated or higher (300):
SPAG8, SLC6A9, SLC2A6, URB2, ECH1, SMARCC1, BRSK2, CHRND, GRTP1, TPT1, RPS13, TEX13B, MAST1, TONSL, RAPSN, TRMT9B, ZNF576, APOBEC3F, PCDHGA11, RPS28, COLQ, RAB30, ACTA2, RGS9, RPL13,
CRACDL, HEXA-AS1, BRDT, TARDBP, MIP, LRTM1, ZSCAN9, EFNA5, S1PR2, RPS15, SOX1, HADHA, LOC646934, RPSA, DCAKD, HES2, USP36, IQSEC3, LRRN2, CRYBA1, STK4, VCPIP1, LOC100129648, LRP2BP, RPL37,
RPL23A, LSS, KANSL3, RPL13A, MOGAT2, SHH, OBP2A, MYH15, LY6G6E, NFKB2, RPL10, KIF1A, GRIK4, ZBTB43, PLA2R1, INTS15, FBXL8, MAK, WNT8B, LDLR, KDM4A, CEP164, RAD21L1, RPS12, ZSCAN12,
RPL14, RPL32, IFT38, EEF1A1, SCARB1, RHEB, SCIN, PHAF1, FAABTP, RPL4, EFL1, P2RX3, CCT8, MAP7D3, IDUA, CD3G, CACNA1B, SLC6A2, GFOD1, IGLV6-57, SLC24A1, PPARD, MYO7A, CDV3, CEP250,
FAM120C, CNGB1, OPRM1, ADRA1D, DNAJC28, L3MBTL1, C5AR2, IRGC, SPATA31C2, LILRP2, PODXL2, TULP1, SMR3A, PSORS1C1, CDK3, KCNA4, SIX3, PATZ1, TTC22, TBX1, MYLK3, C22orf46P, AGGF1, PSEN2, RPS29,
RPL7, PKD1, C22orf31, ASCL2, ZNF669, TMEM259, SEPTIN4, E2F2, SHANK1, H2BC14, TAPBP, RENBP, IFNA2, RPL19, CACNA1G, SCN11A, TAF7L, HSPD1, PRDM2, NYX, MYBBP1A, HOXB8, GP6, MTNAP1, P2RX7,
H2BC15, RPS23, ZNF692, TAAR5, MUSK, HCRTR1, SPPL2B, H1-1, EEF1G, DLX4, SNAPC4, NONO, CDK5R2, SCAPER, SIRT5, GPR173, RPA1, KMT2D, NCLN, POLR1C, FRMPD1, DUX4L8, ADAMTS13, NEUROG2, UBIAD1,
NR2C2, ADARB2, CFAP46, RASSF8, RUNX2, UBTD1, TPM1, WRNIP1, HCRT, RB1CC1, EXOC7, SBF1, PRPF6, HS3ST3B1, HNRNPA1, TRAV8-3, URB1, AVPR1A, PTPN21, SCN2B, MTHFSD, CNGA3, FRMD8, ADRA1A, PTPRA,
LIMD2, DDO, TECTA, MPL, RPS6, RPLP0, WHRN, RUNX1, DNAAF1, TARS2, PPP2R2B, KIF26B, EXTL3, MIR600HG, SLIT3, CHRNA4, STMN3, PSG7, HCN2, MROH9, GRM1, KLHL29, DAB1, TEX28, ABCD1,
PPP1R10, HSP90AB1, BFSP2, EFCAB6, CDKAL1, ABO, LRIT1, DLX6, MAPK4, NSDHL, HS6ST1, CAMSAP1, FBXO24, IGH, RPS27, KIF24, IL23A, OR3A1, ICOSLG, RPS24, GALR2, IL11, PEX16, GRIN2C, RPL7A,
GNRH1, MTHFD2, LOC51145, RPS18, GALK2, RPS14, DDX27, EDN2, TRIM29, TPR, RBBP9, ZNF391, USP22, SMAD5-AS1, MED9, ATP1A3, UBAP2L, LGI1, PPIA, RPL41, RAD50, ACVR1B, ZFTRAF1, DNAI2, PDLIM4,
CTNS, CEP104, PUF60, ZNF79, SLC6A11, NFKBIL1, LLPH, PKNOX1, OR3A2, RPS19, ATP1B4, NEU2, TSGA10, GNAO1, ADAM3A, NOP14-AS1, ATP2B3, ZPR1P1, HPS6, RPS20, TMEM94, NIPSNAP1, PSG11, TEKT2, SPTBN2

Down-regulated or lower (300):
ABCB9, ADAM18, ADAM19, ADAM20, ADCY10, ALDH1A1, ANKMY1, ANP32CP, ANXA11, AP3S2, ARHGAP11A, ARHGEF15, ARHGEF17, ART4, ASMT, ATF7, ATP6V1D, ATP8B3, AURKA, AURKB, B4GALT6, BAAT, BECN1, BIRC5, BRCA1,
BRCA2, BUB1, C13ORF41, CA5A, CABP1, CACNB4, CALM2, CAMK2A, CARD10, CCDC134, CCDC7, CCL16, CCNA2, CCND3, CCR6, CDC20, CDC27, CDCA8, CDK1, CENPI, CENPN, CEP55, CHRNA10, CHRNA6, CLOCK,
CLSPN, CNDP2, CNOT9, COL19A1, COPE, CPN2, CRHR2, CRNKL1, CRYBB2P1, CSN1S1, CSTF1, CTAGE9, CTCF, CUL3, CYB5B, CYP2C19, CYP2C8, DCUN1D1, DEPDC5, DGCR5, DLGAP2, DOCK6, DRICH1, DUS4L, DUSP21,
DYNC1LI2, EFCC1, EGOT, EHMT1, EIF4EBP1, ELOVL6, ENTPD5, EPHA5, F2, FAAH, FAM110D, FANCA, FBXW10B, FCN2, FER1L4, FGF16, FGF23, FKBP15, FOXJ2, FRMD4B, GAPDH, GCKR, GEMIN7, GFRA4, GGTLC2,
GH2, GINS2, GINS3, GLI1, GLMN, GLYAT, GNL3LP1, GPR4, GRAMD4, GRHL2, GRIA4, GRIN2B, GTSE1, GUCY2F, GYS2, H4C1, H4C6, HAO1, HCG26, HDGFL3, HERC3, HGFAC, HIGD1B, HJURP, HMGB1,
HMMR, HNF1B, HSD17B11, HSD17B3, HTR6, HUNK, ICMT, IER3, IHH, IKZF4, INVS, ITGAE, KAT8, KCNA10, KCNC4, KCNV1, KIF20B, KIF22, KIF2C, KIF4A, KLHL20, KRIT1, KRT19P2, KRT37, KSR1,
LECT2, LGALS13, LINC02249, LOC100506571, LOC145678, LPGAT1, MAGOH2P, MBD2, MBOAT7, MC5R, MCM5, MED27, MED31, MED8, MIA2, MKI67, MPC2, MTAP, MTMR2, MTNR1A, MTNR1B, NCAPG, NCAPG2, NCBP1, NDUFA5,
NDUFAF5, NEIL3, NEK2, NEUROD6, NF1, NF2, NFATC1, NMT1, NOS1, NPAS3, NPAT, NPFF, NR2F6, NRF1, NUDT7, OCEL1, ONECUT1, OR10H2, OR11A1, OR1G1, OR7A17, OR7C1, ORC5, OSTF1, OTOR,
OVOL2, PCDH1, PCNA, PEX1, PFDN1, PGM1, PHF2, PHF8, PHLDA2, PIWIL1, PKNOX2, PLEKHG6, PLSCR1, POLM, POLR1F, POLR2I, POLR2L, PON1, PPIE, PRKAA1, PRO2964, PROC, PRPH2, PRPS1L1, PSD,
PSMA1, PSMA2, PSMB1, PSMB6, PSMC2, PSMD2, R3HDM1, RAB15, RAB27A, RAD51, RAD51D, RARB, RDH8, RFC5, RINT1, RMI1, RPA3, RPE, RPS15A, RRM1, RXRB, S100A13, SAA3P, SACK1E, SDF2L1,
SEC24D, SEMA4F, SERPINA4, SIRT4, SLC17A1, SLC17A2, SLC25A40, SLC49A3, SLC67A1-AS, SMC2, SMPD1, SMYD5, SNTB2, SOX15, SP2, SP3, SPINT3, SPTLC1, SRBD1, STAMBP, STEEP1, STRADA, SUPT20H, SUZ12, SYN3,
SYPL1, SYT12, TAS2R4, TLK1, TMC7, TMEM212, TMEM242, TNFSF12, TNNI3K, TNS2, TRMO, TSPAN4, TTK, TYRO3, UBE3A, UBOX5, UGDH, UPK2, YIF1B, YTHDC2, ZC3H7B, ZCCHC4, ZNF175, ZNF467, ZNF613
